Organism: Homo sapiens
Source: Harmonizome dataset CMAP Signatures of Differentially Expressed Genes for Small Molecules
Set type: small molecule perturbation
Association: gene-small molecule associations by differential expression of gene following small molecule perturbation
Measurement: gene expression by microarray

Increased expression (99):
AFDN AGFG1 AKR1B1 APOE APOL6 ARG1 ASPH BLTP1 BMP6 BRF1 CD48 CD58 CD82 CEMP1 CLCN6 CPA4 CROCC CTNS DEF6 DLG5 DLK2 DMP1 DNAL4 DOCK5 DOK4
DSPP EXOSC1 FABP7 FADS2 FADS3 FAIM2 FAM174B FBXO21 FCGBP FMO5 GP6 GPC3 HOMER3 HOXB2 IFIT1 IFT27 JCAD KCNMA1 KIR2DL1 KIR2DL3 KLHL25 LAMC3 LCMT2 LIF LILRA4
LRP6 LSP1 MARK4 MAST3 NDRG2 NDST2 NDUFA5 NFATC1 NLRX1 NOL10 NR2F1 PAK4 PARVA POU2F2 PPFIA3 PRF1 PTGDR PTGIS QTGAL RETREG1 RNASE2 RREB1 RUNX1 SAFB SAYSD1
SENP7 SERPINA5 SGCD SGK2 SIDT2 SLC48A1 SNAPC5 SPOCK2 STK11 SUGP1 SYMPK TASL TCP11L1 TENT5C TFDP3 THAP3 TM4SF5 TP63 TPMT UBE2I WIZ ZER1 ZFHX4 ZNF609

Decreased expression (100):
ZDHHC14, FBXL6, GCHFR, H1-3, LMNB1, PDK1, SLC39A7, XRCC3, C1orf35, MPDU1, POLR2J2, HELZ, GABRB2, KLHL28, TRAIP, EDEM2, ARRB2, MUL1, FBXL2, RAB11FIP5, FOXRED2, PCDHA9, H2AC16, CHST10, DHX35,
DTX2P1-UPK3BP1-PMS2P11, ELMO3, ULBP2, FRS2, BAX, HLA-DRB1, RAB4B, EML4, MYL5, NECTIN3, TMEM115, GALNT12, SRD5A3, SIX1, NT5DC3, ZNF639, LRP3, KRT13, NPM3, ZNF668, THOP1, KCNK15, ALKBH4, NUDT2, TRABD,
CCDC25, SLC25A22, WFDC2, IFI27, CRELD1, NOD1, PYCR3, ZNF16, GTF2I, ATP13A2, C1orf159, CYP26A1, LZTS3, CCS, OR7E47P, SLC47A1, STAG3, OTUD3, TUT1, CABYR, CYB5R1, ITGA10, BBC3, ROM1, TUBA3D,
BEX4, PLCD1, FAM222B, SH3GLB2, HSPA1L, BAHCC1, CAPRIN2, NPTX1, NKAIN1, NOL6, NPIPB15, PAIP2B, PGPEP1, MRM1, SIGLEC15, C5, TRPM4, FHIP2B, DNASE1L1, DVL1, TSPAN1, ZNF862, MVD, ZNF696, ASH1L

Gene list: benzthiazide-4952
